# MSX1 (DataSet_01_281)

Organism: Homo sapiens
Source: KnockTF
Method: differential expression after knockdown or knockout of a transcription factor or cofactor; direction is not given

Most changed genes, in the source's order (500):
C11orf96 MLXIPL CRLF1 MLC1 JAM2 SFRP4 S100A8 SAA1 CLCA2 CLDN20 TEX29 CXCL14 PIANP PLIN4 SNAP25 RLBP1 SECTM1 NFE2 GABBR2 MSX1 PRSS35 WNT2B ATP1A2 BMP2 ANO3
KCNJ16 NDRG4 LOC200772 CRTAM USP53 RASL12 THBD LOC100128054 DIO3OS CCR1 SCN1B PSG9 GALNT15 RHOH GPR68 ANKRD1 TAC3 PDE6A MMP13 DIRAS3 COL4A4 ITGB8 BEST2 SULF2 LRIG1
IP6K3 GALNT18 SCN4B INHBB CDC50B SLC9A9 TMEM158 CPZ THSD7A TCIM ADAMTS14 TMEM125 ORM2 ACVRL1 EGFL6 SAA2 PCSK9 MFSD2A EMID1 FMO6P C6 TMTC2 DSCR8 NACAD FAM131B
GPR18 PITPNC1 ORM1 GATA3 LDLRAD2 KCNB1 PADI1 FZD8 RNF175 PLAU HS6ST2 KLHDC7B HTRA3 DIRC3 PLAT CHRNA9 PKP3 CCN4 TRIB3 CLDN1 LRRC32 RASD1 APLN MEX3A FMO2
WDR86 EFHD1 IGFBP2 RTP2 COL5A3 CLU ATP8B4 INSC SALL2 VAT1L FZD5 FRAS1 EFCC1 LAMB3 ALOX15B LIMS2 CFAP92 KCNJ2 ADGRG1 CILP2 CA12 MYBPHL NOTCH3 MAOA TEK
CXCL12 MTSS1 PRODH CCL2 CHST15 C1QL1 COL11A1 PNMT OXER1 RAB26 HLA-DRB5 RNF43 SIX4 JUP PAPPA CDCP1 DCHS1 TSPAN18 NPTX1 BCO2 CHST1 IGF2 PTGS1 MAP2 HAS1
TAC1 SAA4 TFAP2C ABCG4 ZNF541 GLDC FAM20A PNOC COL18A1 ABTB3 SLC44A3 CSTA CCL20 BDKRB1 AREG PSAT1 B3GALT2 IHH IGFBP3 CD200 ANKRD29 ADGRV1 SLCO2A1 OSR1 RGS18
S1PR1 TYRP1 C4B CXCL8 KLF2 RNF144A DLL1 CCL8 PLPP4 ZNF385B KCNN4 SEBOX RRAGD LNX1 ITIH3 PDGFA TNFSF18 WNT2 SOCS2 PLXDC1 GGT5 PLPP3 DIO3 COL21A1 SLC38A4
TMEM130 RRAD CD7 PLA2G5 TDRKH DPYSL3 PCBP3 HLA-DRA NR4A2 CDH4 LMCD1 S100P ACACB LOXL1 ITGA2 GALNT14 SLC16A4 CHI3L2 COMP PTGFRN ADAMTS19 ADRA1B TMEM132A SYNGR1 ARL9
ALPL SGK1 LCTL CDK15 NEIL1 THY1 HMGCS1 IL11 LOC388242 MPP2 PCK2 HLA-DMB P4HA3 PTGIS KCNJ5-AS1 PRSS23 C5AR1 MN1 SLED1 ADAMTS17 DKK1 HMCN1 ARL4A PKD1L1-AS1 RBM24
ITGA4 FHDC1 SNED1 CELSR2 UPP1 SCARNA11 ADGRB2 PYCARD SLC14A1 PGM2L1 TRIL RENBP DRD2 DMD ID1 BRIX1 APCDD1L RTN4R ADGRE2 G0S2 JAM3 SYN2 SCARA3 CCN5 PHGDH
MMP23B BBOX1 LEP EEF1A2 A2M HIC1 ITGA1 CSGALNACT1 VWA5A LRP4 SYTL2 PECR SLEAR ST8SIA4 PTPRD OLR1 ARHGEF3 PARD6B MARCKSL1 EGR3 MSH4 OGFRL1 P2RY6 EHD3 LRRC36
DDIT3 SFRP1 ACTG2 ADAMTS10 PLTP EFNB2 SHF EDNRA IGFBP5 RNF157 NIBAN1 NFATC4 STAR MMP24 TMEM132B FLJ32063 LTB FBXO2 MTHFD2 AOC3 ENOX1 S100A4 ATP6V0A4 SHISA9 MYOZ3
SUSD3 EGR2 INSYN2B SPARCL1 CCL4 CDON TSPAN12 RAB20 IDO1 PSG8 TIPE3 ANXA3 TM7SF2 INSIG1 ADAMTS3 SCARNA20 EPHB2 PTPRB CD82 ACSL4 SCNN1A TSPOAP1 PTX3 SPINT2 CBS
LAMC1 QPCT NUDT14 SMTNL2 TMEM200A ARHGAP25 ENTPD1 CYP39A1 TMEM63C ALOX5AP BCL2 KLF4 LAMA1 BMP8A STMN3 HSD17B14 LOC728392 ADIRF LEPR TENM2 SCARA5 CPXM2 OR7C1 CACNA2D3 C10orf55
RAB15 ADAM12 ZP1 ID2 BDKRB2 ADAMTSL1 ARSI MOXD1 HMGCR MRGPRF LIPC HAPLN1 LYPD6B SNORD121B CMKLR1 CDHR3 ADRB2 AIM2 VIT CHAC1 GPC4 HSD11B1 ABTB2 COL4A1 PRRT2
PTGES FAM89B KIF18A HS6ST1 CD274 RIMS3 EYA4 LMOD2 SNCAIP REEP2 SMIM43 SQLE PLAC8 GNG2 KRTAP1-1 TNFRSF6B HIF3A PEX2 OLFML1 KRT19 DPT JDP2 SIK1 CLXN IL20RB
OCA2 PSG6 KCNV1 LY75 DHCR7 CRISPLD1 ADH1B LOC728723 LSAMP MKNK2 CFAP69 SLIRP-OT1 ROPN1 KCNE5 LOC79015 DAB2IP SLC12A8 TOP2A TMEM121 RAB33A CADPS SEL1L3 AMDHD1 APOC1 TBC1D2B
SOX4 PRSS12 SMO LRRTM2 MCTP2 NID1 CYTIP TMEM51 KIF3C FRZB IDI1 EBF4 GPER1 LOC100129794 FAM43A OR2H2 TBXAS1 PRINS SLC3A2 PYDC1 ANO2 FAM117B LOC100128593 MEDAG SH3BP2
SLC45A3 BLVRB BRME1 AEBP1 UBL4B ABCA7 PLPPR3 TUBB3 SERPINE1 GCK ALDH1L2 PDE6B SLC6A9 CRIM1 ITPRIPL1 MATN3 ADRA2A PSG1 C4A KIT CRYBG1 GRIN3B STOX2 CEBPG ADH1C
